Organism: Homo sapiens
Source: Harmonizome dataset CMAP Signatures of Differentially Expressed Genes for Small Molecules
Set type: small molecule perturbation
Association: gene-small molecule associations by differential expression of gene following small molecule perturbation
Measurement: gene expression by microarray

Increased expression (100):
AFAP1, AGBL2, AHI1, AQP3, ARL15, ATP6V0A2, AURKA, BAZ1B, BBS9, BIRC7, BMP1, BMP5, BTN2A1, CCDC121, CHAC1, CHRNA6, CRY2, CXCR4, DGKE, EDAR, EGLN3, ESR1, FGD1, FGF4, FLI1,
GAS7, GHRHR, GLB1L, GLUD2, GOLGA8A, GPD2, GRINA, GSTA3, HDAC7, HLA-DMA, HSPB3, IFT74, INKA2, ITM2C, LIN7B, LYPD1, LZTS3, MAP3K1, MPDZ, MST1R, MTM1, MXD4, NBL1, NEK11, NKX3-2,
NLRX1, NOL10, NPR3, ORAI2, PALM, PDK2, PGGHG, PHLPP1, PILRA, PLK4, PLXNA3, PODXL, POMT2, PPP5C, PRDM2, PRICKLE3, QKI, RAB6B, RANBP3, RPAP1, RPL23AP32, RPL7, RTN2, S100A2, SECTM1,
SH3BP2, SIX1, SLC1A4, SLC22A14, SLC2A11, SRI, SYNE3, TCTN2, TFPI, TMEM63A, TP53I11, TSC2, TSC22D4, TULP1, USP5, UTRN, VAX2, VPS9D1, WAS, WDTC1, ZCCHC14, ZFP36L2, ZKSCAN5, ZNF444, ZNF639

Decreased expression (99):
- OLFML2A (olfactomedin like 2A)
- BGLAP (bone gamma-carboxyglutamate protein)
- EXOC5 (exocyst complex component 5)
- DIXDC1 (DIX domain containing 1)
- RASSF2 (Ras association domain family member 2)
- ZNF747 (zinc finger protein 747)
- SMPDL3B (sphingomyelin phosphodiesterase acid like 3B)
- ZNF510 (zinc finger protein 510)
- KCNN1 (potassium calcium-activated channel subfamily N member 1)
- PGLYRP4 (peptidoglycan recognition protein 4)
- ST18 (ST18 C2H2C-type zinc finger transcription factor)
- TXLNG (taxilin gamma)
- PCDHGB5 (protocadherin gamma subfamily B, 5)
- UNC93B1 (unc-93B1 regulator of TLR signaling)
- CCNO (cyclin O)
- ADAM15 (ADAM metallopeptidase domain 15)
- TEX14 (testis expressed 14, intercellular bridge forming factor)
- DNMT3A (DNA methyltransferase 3 alpha)
- AMT (aminomethyltransferase)
- POLR2J2 (RNA polymerase II subunit J2)
- KLF2 (KLF transcription factor 2)
- CLDN17 (claudin 17)
- KYAT1 (kynurenine aminotransferase 1)
- CALML5 (calmodulin like 5)
- TRIM25 (tripartite motif containing 25)
- CHRNB2 (cholinergic receptor nicotinic beta 2 subunit)
- PLCD1 (phospholipase C delta 1)
- HROB (homologous recombination factor with OB-fold)
- ZFHX2 (zinc finger homeobox 2)
- SPAG7 (sperm associated antigen 7)
- COPZ2 (coat protein complex I subunit zeta 2)
- MTA2 (metastasis associated 1 family member 2)
- SERPINA5 (serpin family A member 5)
- EPB41L5 (erythrocyte membrane protein band 4.1 like 5)
- HLA-DMB (major histocompatibility complex, class II, DM beta)
- GTF2A1 (general transcription factor IIA subunit 1)
- ABCA7 (ATP binding cassette subfamily A member 7)
- ARC (activity regulated cytoskeleton associated protein)
- MBNL3 (muscleblind like splicing regulator 3)
- RCAN3 (regulator of calcineurin 3)
- ADPRM (ADP-ribose/CDP-alcohol diphosphatase, manganese dependent)
- SDS (serine dehydratase)
- NIPAL2 (NIPA like domain containing 2)
- PCDHB12 (protocadherin beta 12)
- DEPDC5 (DEP domain containing 5, GATOR1 subcomplex subunit)
- IL17RA (interleukin 17 receptor A)
- LTBP2 (latent transforming growth factor beta binding protein 2)
- R3HCC1L (R3H domain and coiled-coil containing 1 like)
- CLGN (calmegin)
- LPCAT3 (lysophosphatidylcholine acyltransferase 3)
- LILRA6 (leukocyte immunoglobulin like receptor A6)
- BRAF (B-Raf proto-oncogene, serine/threonine kinase)
- DAPP1 (dual adaptor of phosphotyrosine and 3-phosphoinositides 1)
- H4C6 (H4 clustered histone 6)
- LHX6 (LIM homeobox 6)
- SERPINE2 (serpin family E member 2)
- ZNF573 (zinc finger protein 573)
- COQ8B (coenzyme Q8B)
- NFKBIL1 (NFKB inhibitor like 1)
- MCOLN1 (mucolipin TRP cation channel 1)
- DGCR11 (DiGeorge syndrome critical region gene 11)
- GNA13 (G protein subunit alpha 13)
- TRPV6 (transient receptor potential cation channel subfamily V member 6)
- RNF126P1 (ring finger protein 126 pseudogene 1)
- EHMT1 (euchromatic histone lysine methyltransferase 1)
- GAMT (guanidinoacetate N-methyltransferase)
- CORT (cortistatin)
- PGP (phosphoglycolate phosphatase)
- MUC6 (mucin 6, oligomeric mucus/gel-forming (gene/pseudogene))
- EFNA3 (ephrin A3)
- STK16 (serine/threonine kinase 16)
- TMPRSS3 (transmembrane serine protease 3)
- RAB33A (RAB33A, member RAS oncogene family)
- TMEM121 (transmembrane protein 121)
- ZNF37BP (zinc finger protein 37B, pseudogene)
- RUNDC3B (RUN domain containing 3B)
- BAGE (B melanoma antigen)
- ATG16L1 (autophagy related 16 like 1)
- ZNF701 (zinc finger protein 701)
- EML4 (EMAP like 4)
- NPIPB3 (nuclear pore complex interacting protein family member B3)
- MAB21L4 (mab-21 like 4)
- DUSP9 (dual specificity phosphatase 9)
- DLL3 (delta like canonical Notch ligand 3)
- ZSCAN26 (zinc finger and SCAN domain containing 26)
- CDK3 (cyclin dependent kinase 3)
- ODAD2 (outer dynein arm docking complex subunit 2)
- KLHL21 (kelch like family member 21)
- TTPAL (alpha tocopherol transfer protein like)
- CHST11 (carbohydrate sulfotransferase 11)
- MCC (MCC regulator of Wnt signaling pathway)
- LRRC17 (leucine rich repeat containing 17)
- TCHH (trichohyalin)
- NAA80 (N-alpha-acetyltransferase 80, NatH catalytic subunit)
- CES3 (carboxylesterase 3)
- JUNB (JunB proto-oncogene, AP-1 transcription factor subunit)
- H2BC11 (H2B clustered histone 11)
- PIK3R5 (phosphoinositide-3-kinase regulatory subunit 5)
- ERCC4 (ERCC excision repair 4, endonuclease catalytic subunit)

Gene list: SC-560-6870
